# Carbon Tetrachloride-3178 mg/kg in Saline-Rat-Liver-1d

Organism: Rattus norvegicus
Source: Enrichr library DrugMatrix
Set type: genes differentially expressed in rat or human cells and tissues after a compound
Resource: https://ntp.niehs.nih.gov/drugmatrix/

Up-regulated or higher (326):
Hprt1, Ubqln1, Maml3, Slc25a3, Psmd4, Ccdc47, Nupr1, Eif5, Rps10, Dot1l, Isg20l1, Psmc2, Hnrnpa1, S100a16, Hmox1, Mgmt, Pelo, Cfl1, Eif2s2, Trim27, Plac8, Pfdn1, Banf1, Manba, Pdrg1,
Smim14, Ldhal1, Akr1a1, Rpl12, Psmb7, Hadhb, Ccdc86, Sec23b, A2m, Tmed2, Gdi2, Dynll1, Golga7, Psmd2, Klf6, Bzw1, Hikeshi, S100a9, Tyrobp, Sec11a, Plpp5, Herpud1, Hspe1, Anxa5, Ldha,
Ssr1, Babam2, Hmgn1, Atf3, Msmo1, Hspb8, Plekhb2, Jun, Gpnmb, Hnrnpf, Ddi2, Eif4ebp1, Dstn, Phb2, Tmed10, Sod2, Cycs, Tacr1, Sars1, Wdr12, Tceal9, Popdc2, Zwint, Gtpbp2, Kcna2,
Rab11fip5, Armcx3, Atp6v1f, Slc38a2, Clu, Apoa5, Tagln2, Pgam1, Nedd4, Canx, Rps5, Rab11a, Isyna1, Lyz2, Psmc4, Acta2, Psmc1, Cnn3, Arfgap3, Hspa5, Tm4sf4, Tln1, Ube2j2, RT1-Da, RGD1563521,
Erlin1, Cxcl9, Ran, Stk10, Vdac3, Ywhah, Mrps18b, Psmd13, Tnfrsf12a, Pdia3, Map2k1, Nlgn2, Gars1, Ccl6, Commd6, Wdr1, Rps19, Grn, Ybx3, Tprg1l, Plaa, Rps3a, Rnh1, Pum3, Cdipt,
Dnajc3, Timm13, Mat2b, Tspan31, Srxn1, S100a4, Chordc1, Mrpl17, Serp1, Cd63, Emc3, Ctsl, Mrps23, Btg2, Ccl2, Rpl23, Ifrd1, Mtor, Osbp, Ugdh, Rbbp7, Dnpep, Dennd5a, Brd7, RGD1561181,
Sec11c, Kdelr1, Tmed7, Smim7, Rpl39, Psmb10, Mrfap1, Pln, Pecr, Etf1, Immt, Adora3, Snx3, Rnf10, Orm1, Ndufa5, Eif3g, Rpl29, Slpi, Rack1, Yipf5, Tuba1b, Glod5, Cryab, Psma4,
Lmbrd1, Mrps12, Tfg, Ppp2cb, Tmed9, Mrto4, Serpina3n, Pgap6, Cd44, Rnps1, Sdf2l1, Usp18, Pdia4, Ube2g2, Lrrfip2, Yae1, Gc, Glra2, Ipo7, Cyp1a1, Rbm3, Pmm2, Rpl10a, P4hb, Litaf,
Sdcbp, Cdc42, Hp, Hspa8, Rpsa, Oser1, Btf3, Rab5if, Txndc12, Taldo1, Ssr3, Mrpl9, Manf, Uso1, C1qbp, Hbs1l, Rps8, Pck1, Casp4, Psmb3, Rps15, Nme2, Tubb4b, Npm1, Fmo5,
Gadd45a, Arf4, Lgals3, Pabir1, Rpl6, Txn1, Rhoa, Tmem248, Fkbp11, Cd14, Rsad2, Vdac2, LOC100912041, Psma5, Snw1, Pgk1, Spp1, Guk1, Glmp, Cnot8, Cib1, Tpt1, Rraga, Tmem147, Bag3,
Grpel1, Rad23b, Srsf5, Myh9, Cdv3l1, Ube2b, Lamp1, Pkib, Atp6v1c1, Tubb5, Ninj1, Rpl10, Atp5mc3, Tcp1, Klc1, Cavin3, Selenof, Ccng1, Nsun2, Lcn2, Psma1, Wdr83os, Cstb, Fkbp1a, Eif4a1,
Pcbp1, Rps20, Atp6ap2, Psme2, Rps11, Usp5, Nop58, Rpl32, Trir, Rbis, Prps1, Sec22b, Rps6, Snrpel1, Gar1, Rab6a, Tram1, Zfp598, Tpm4, Psmd6, Atp5mc1, Irf7, Fth1, Spcs3, Cp,
Tes, Ssr2, Creld2, Gabarap, Vmp1, Dnajb9, Rps17, Eif2s1, Pttg1ip, Stat3, Copa, Eef1g, Slc3a2, Srm, Cd74, Prdx1, Wbp2, Fgb, Tmem50a, Eef1b2, Cnppd1, Ppp2ca, Rexo2, Psmd3, Pdk4,
Psma6

Down-regulated or lower (274):
Adhfe1, Cxcl12, Yipf1, Nipsnap1, Atp5f1c, Ahcy, Cyp2c6, Rbp1, Prodh2, Map2k5, Cyp2e1, Cox7b, Abcc6, Mtarc2, Lrp1, Gstm1, Gsta3, HSD3B, Marveld1, Kmo, F10, Acaa1b, Hrg, C3, Hadh, Pbld1,
Fbxo9, Acadl, Baat, Fetub, Plg, Vtn, Gls2, Adi1, Bckdhb, Tspan12, Dpys, Ugt2b15, Grhpr, Cfi, RGD1565157, Sdhd, Gsta2, Fads1, Alb, Ethe1, Apoc1, Fabp7, Acss2, Cyp2f4, Acat1,
Nr1h4, Glyatl2, Urod, Ugp2, Hsd17b10, Nrep, Sc5d, Nme3, Ndufb8, Rab29, Gckr, Rnls, Cdh1, Ibsp, Cth, Fahd2a, G0s2, Dmgdh, Cyp4f6, C13h1orf115, Dio1, Aadat, Hao2, Insig2, Avpr1a,
Uqcrh, Adh1c, Macrod1, Csad, Slc37a4, Mal2, Sult2a1, Ppp1r3c, Selenop, Tmem150a, Acadvl, Cideb, Pigr, Cyp1a2, Lipc, Slc10a1, Fbp1, Acaa2, Klkb1, Gstt3, Gchfr, Glul, Maob, Fasn, Dhtkd1,
Ei24, Cela1, Asgr1, Tsc22d1, Mgat4b, Gucy1b2, Stard10, Mcee, Fmo1, Pemt, Ang, Furin, Tmem14c, Aldh6a1, Slc19a2, Sparc, Echdc2, Sult1a1, Mrpl15, Slc22a18, Trap1, Fabp1, Ephx1, Cd302, Tmem53,
Stmp1, Mpc1, Mdh2, Akr1d1, Pxmp2, Ftcd, Rnase4, Srd5a1, Pklr, Mat1a, Bsg, Decr1, Rida, Rcbtb2, Otc, Acsl1, Serpind1, Scp2, Nsdhl, Apoa1, As3mt, Mgst1, Tmem205, Uox, Retsat,
Slc22a1, Kynu, Cyb5a, Pccb, Abhd14b, Eci3, Amacr, Cyp7a1, Dnase1l3, Lcat, Asgr2, Cisd1, Urah, Sdc2, Apoe, Slco2b1, Dpp4, Hsd17b2, Vkorc1, Echs1, Selenbp1, Cyp3a23-3a1, Pon1, Nit2, Fah,
St3gal6, Tsku, Dcxr, Ces1c, Acsl4, Ca3, Atp5po, Rarres2, Lhpp, Stac3, Acox1, Comt, Gnmt, Itih3, Prkd3, Sar1b, Slc22a7, Creg1, Tmem176a, Gjb1, Prph, Slc6a13, Cyp2a2, Xylb, Adtrp,
Azgp1, Serping1, Aldh3a2, Ca5a, Etfb, Ces1e, Sdhb, Bola1, Pmvk, Gbe1, Acadm, Hibadh, Sod1, Bkgd, Spp2, Enpp2, Cyp2c11, Gamt, Aadac, Cpq, Dhrs3, Abcb11, Proc, Pah, Ivd,
Clpx, Upb1, Msrb1, Serpina3c, Atp5f1a, Cyp51, Tst, RGD1565889, Mtarc1, Snrnp25, Cpb2, Cdo1, Mif, Aox1, Mpst, Dgat2, Hsd17b6, Slc27a2, Ehhadh, RGD1564906, Alad, SULT1C1, Apoa2, Lamtor2, Cyp3a18,
Isca2, Mrpl16, Slco1a1, Dhrs1, Apcs, Fads2, Serpina3m, Sult1e1, Hacl1, Cmbl, Acads, Serpina10, Pfkfb1, Fcgrt, Dpyd, Khk, Acly, Cyp2c22, Haao, Akr1c14, Prodh1, Ddc, Wfdc2
